Organism: Rattus norvegicus
Source: Enrichr library TG GATES 2020
Set type: genes differentially expressed in rat or human cells and tissues after a compound
Resource: https://toxico.nibiohn.go.jp/english/

Genes (1627):
Zdhhc18, Cd46, Vnn1, Stra6, Adsl, Ipo5, Nap1l1, Cxxc1, Rpf2, Rpp40, Psmd1, Myo1b, Slc22a30, Ciao2b, Hadha, Napg, Ppp1cb, Ndufv3, Slc4a1, Rxrg, Spsb4, Bag4, Apoc4, Abat, Tram1,
LOC102553043, Lsm10, Slc22a5, Dap, Acadvl, Bub1, Ddx28, Gin1, Lrp3, Timm17a, Ppcs, Dtd1, Lrpprc, Crat, Tfpi, Sparc, Crem, Nif3l1, Ermard, Arpp19, Ctf1, Dact2, S1pr3, Pbdc1, Dnm1l,
Slc66a2, Mrpl39, Hbe2, Mrpl48, Aco1, Crym, Gde1, Alg9, Pbxip1, Ldb1, Hmox1, Mup4l1, Phb2, Nbn, Bmp5, Mplkip, Lama4, Abcc9, Fzd4, Calcrl, Il13ra2, Cyfip2, Cotl1, Ubxn6, Abcg2,
Htatsf1, Abi3bp, Tgoln2, Nfu1, Dcph1, Man1a1, Mal2, Rimkla, Jph3, Pde4b, Urb2, Slco3a1, Cops7a, Lig1, Sdc1, Hsd17b10, Polr2e, Mterf4, Gstt2, Qpct, Mmp24, Zfp787, Hebp2, Rab30, Foxk2,
Epcam, DYNLT1A, APOO-PS, LOC100909491, Cyp39a1, Ehd3, Gsdmd, Smarcb1, Ubash3b, Zfp770, Rtn4rl2, Map3k20, Prps2, Ppm1k, Saraf, Ca11, Gtpbp3, Abhd16a, Prxl2b, Ctps2, Mrps27, Adprm, Med21, Mapk1, Coq2,
Slc24a3, Limk2, Cct2, Nrep, Rnf144b, Emcn, Coq3, Dpyd, Slc66a3, Psmc1, Akr1c8, Timm22, Fbxo17, Acsl3, Cep57l1, Loxl2, Lcat, Clmb, Mims1, Cartpt, Ift70b, Spa17, Sugct, Gsta3, Adtrp,
Nifk, Mnat1, Maob, Psma4, Mthfr, Slc60a2a, Thop1, Fzd1, Eola1, Slc27a2, Gjc2, Scn1b, Nceh1, Zfp655, Tor1aip2, Pcmtd1, Apoa5, Prmt7, Ddhd2, C1qc, Atf5, Nupr1, Nsmf, Dut, Col3a1,
Eva1b, St3gal1, Fgfr1, Acp1, Fads1, Apool, Med30, Lmtk2, Ripk4, St3gal2, Pklr, Hdhd3, Ptges2, Tmem163, Akap8l, Rdh5, Xylt2, C7h8orf33, Necab1, Psmc5, Cyp26a1, Psmb3, Sesn1, Pctp, Ssx2ip,
Ermp1, Ctsc, Lyrm2, Ttc36, Oaf, Gask1b, Ca3, Gsn, Arsb, Cpap, Gfra1, Ehhadh, Cdh2, Slc17a4, Srd5a3, Ldha, Slc46a3, Eci1, Mmachc, Sik2, Sorl1, Barhl2, Cct8, Tom1l1, Rbis,
Ca5b, Hsdl2, Prune2, Arhgef28, Rnf144a, Rundc3a, Thg1l, Sorbs1, Nol7, Rbm48, Hnrnpu, Kif21a, Wwc2, Tyms, Ect2, Inhbe, Nfil3, Rgs2, C1rl, Cpt1a, LOC102557498, Ndufaf4, Gtf2b, Spmip11, Pcyox1,
Zmym1, Tmem177, Ang, Rpa3, Plekhh1, Mtrf1, C5l1, Trim2, Trmt10a, Atp11c, Grb10, Cyp4v3, Fmo3, Camlg, Psma2, Dicer1, Slc10a2, Hexim2, Islr, Serpina11, Negr1, Thbd, Dhps, Ltbp1, Cops4,
Qtrt1, Fpgs, Cited2, Wipi1, Extl1, Ptprm, Glt1d1, Slc8a2, Dcaf4, Abca4, Tsc22d1, Exosc5, Creb3l3, Myo18a, Thnsl1, Col8a1, Trmt6, Gas6, Angptl3, Cacna2d3, Muc5ac, Gale, Apoa2, Igfbp7, Ldhb,
Cyp3a9, Slc25a12, Dmac2l, Arap1, Dhrs4, Abcb9, Tmem38a, Col1a2, Kmo, Il1r1, Map4k4, C20h6orf136, Lsm3, Flot2, Abhd14b, Itgb2, Lgmn, Emc1, Spink1, Styxl1, Arpin, Rarres1, Pdxkl1, Eif3a, Slc38a10,
Noa1, Cyb561, Ccdc12, Sarm1, Dennd2d, Xtbd1, Mrps34, Hspe1, Txndc11, Atoh8, Rbfa, Klf10, Ncapg2, Mre11, Ubn1, Mmgt1, Tusc3, Nid2, Abhd1, Cyp1a2, Grem2, Steap4, Psmd13, Mrps18b, Trafd1,
Slc16a12, Pabpc4, Ifitm2, Wdr70, Htra1, Acp3, Mrpl55, Thyn1, Mapkapk5, Plcb4, Dctn4, Ccl6, Mrrf, Cryl1, Asf1a, Uchl5, Lgals9, Napsa, Nsmce1, Hgd, Wdr89, Slco1b2, Acot3, Chek2, Angptl4,
Psma7, Ppp1r26, Dync2li1, Klf11, Cmtm8, Arhgap12, Sdc4, Cxcr5, C8b, Hirip3, Tceal1, Pmf1, Ptpn4, Acox2, Idua, Colq, Mgme1, Lrat, Qprt, Pex19, Atp2a3, Otub2, Dhtkd1, Fbxo21, Pfas,
Acaca, Pmm1, Bclaf1, Stard3nl, Haao, C2cd2, Sez6, Ifi44, Slc25a42, Abcg8, Slc16a6, Sult2a2, Mthfsd, Scarb2, Apip, Tmem120a, Sdad1, Irs3, C1qa, Sult2a6, Slc39a10, Igfbp3, Impa2, Coq5, Ptgfrn,
Ngdn, C11h21orf91, Nr2c1, Adam22, Saxo4, Hhipl1, Nherf1, Lss, Cyp2d4, Tent2, Ccnd2, Ipo4, Gtpbp10, Caprin1, Casp3, Mrc1, Lrrc40, Shpk, Ipp, Slc12a2, Hmgn2, Cnot9, Upb1, Csrp1, Bphl,
Zkscan1, Crlf2, Plgrkt, Secisbp2l, Gpr108, Crim1, Lysmd2, Pxmp4, Obp3, Ube2h, Adh4, Crip2, TCPM1, Rasd2, Gar1, Bfar, Elp6, Caprin2, Iqgap3, Hspb1, Ipo11, LOC100909928, Fads2, Ier2, Lipe,
Pank2, Mtx1, Meis2, Slc43a2, Msrb2, Pex11a, Atl3, Ppp1r7, Cdc123, Acat1, Oga, Pold3, Abca8a, Ube2v2, Abhd11, Syap1, Fgf1, Hsd11b1, Inhba, Gga2, Usp10, Atp23, Akap7, C8a, Larp7,
Pitrm1, Slc9a9, Bmp8a, Mrpl1, Sh3d19, Hacl1, Pxdn, Aldh1a3, Itih4, Ero1b, Gjd3, Psmd12, Ankh, Tpgs1, Igsf10, Ddit4, GM50478, Zfp292, Rrs1, Fkbp3, Fgfr2, Pcsk6, Htatip2, Trmt10b, Tcn2,
Ptprb, Arl6, Gucy1b1, Lpl, Asrgl1, Tle2, Wtap, Afm, Ift122, Faxdc2, Gpcpd1, Slco2b1, Trim37, Ubtd2, Stac3, Rida, Apoa4, Ugt2b15, Awat1, Aopep, Hccs, Phkb, Gnb1l, Coa5, Smco4,
Morc4, Wapl, Yeats4, Poc1a, Palmd, Dzip3, Parl, Slc25a25, Zpr1, Syncrip, Fmo1, Acad10, Slc8a1, Ccdc86, Cyp4f1, Bcas2, Eci2, Ccng1, Nabp1, Mrpl12, Rara, Bcl6, Cmbl, Dpy19l3, Ggt5,
Selenow, Prkdc, Acot2, Hexim1, Ccdc97, Npy5r, Sack1d, Sh2d4a, Axin2, Slc25a48, Gaa, Csf1r, Lpgat1, Dennd10, Snupn, Scfd2, Gls2, Gcdh, Tubgcp2, Acbd4, Ubash3a, Cga, Ypel3, Abcc8, Pdgfrb,
Col6a1, Cacna1a, Hdc, LOC134484068, Ccdc80, LOC102550824, Mrpl47, Ncaph2, Adam15, Nfe2l1, Mxra8, Axl, Bud23, Zfp654, Cox14, Tspo, Slc46a1, Ngrn, Abhd5, Anapc2, Pcdha6, Sowahc, Arrdc3, Mmp2, Lama3,
Tctn1, Mamdc2, Tm9sf3, Mis18a, Gas5, Adss1, Xrcc6, Lpcat3, Tma16, Ucp2, Chka, Pop7, Cyp2t1, Rgl1, Cltb, Cep15, Setd4, Pon2, Cldn25, Pdhx, Slc25a15, Cdh17, Pld4, Ezh2, Rbl1,
Cxcl14, Unkl, Gulo, Nudt13, Pirt, Apoc2, Chchd6, Fitm2, Bcs1l, Mettl15, Mix23, Commd6, Cd5l, Me1, Ehbp1, Nherf2, Ubxn8, Gnat3, Fabp7, Rprm, B3gnt2, Rtn4rl1, Ddx27, Chchd3, Myo1c,
Glrx3, Stub1, Lrg1, Slc13a5, Zfand2a, Agk, Ibsp, Pkdcc, Adig, Emilin1, Fam3c, Smarcal1, Mrpl19, Zfp579, Ergic2, S100a10, Hmgcs2, Surf4, S100g, Cyp20a1, Nt5c3b, Efcab7, Pnrc1, Rgs5, Cd163,
Cyc1, Abhd12, Mrm2, Tnfrsf9, Apeh, Mgat4b, Psmb8, Sox4, Sdc2, Gnpat, Them4, C1qtnf1, Pank1, Fbn1, Cyp2f4, Foxh1, Anxa4, Ptprk, Usp42, Cby1, Purb, Ndufaf1, Ca5a, Csgalnact1, Hlcs,
Atp2b2, Tp53rkb, Calr3, Acy3, Hsd17b4, Dab2, Sec31a, Nsg1, Stt3a, Ghitm, Arhgef19, Klkb1, Bcl6b, Tmem33, Ptpa, Ppp1r3b, Pard3, Odf2l, Mterf2, Gfra3, Slc27a1, Sel1l, Adgrf5, Cfi, Adck5,
Pla2g4a, Ramac, Bcar3, Higd1a, F5, Polg2, Cacybp, Srd5a1, Nagk, Eif4ebp1, Exo5, Caskin1, Nipal2, Ssr3, LOC100365089, Tmem192, Iqsec1, Mapkapk2, Cdc42ep1, Rnaseh2b, P4hb, Pgrmc2, Bbs2, Gucy1a1, Ube2f,
Tango2, Coa4, Fcna, C8h11orf71, Slc28a2, Acot9, Slc22a8, Timm21, Gstp3, Wipf1, Ythdf2, Plin2, Fbxl4, Ifitm1, Tsfm, Klf16, Dph5, Tkfc, Odc1, Prpsap2, Akr1b1, Mnd1, Insig2, Acbd6, Hadhb,
Pex16, Tpd52, Pabpc1l2a, Racgap1, Nat8f4, Lyrm7, Smc4, Ugdh, Ppia, Khk, Wfdc6a, Lrp5, Colec11, Fetub, Tbcc, Timm8a1, Cdca7, Mettl16, Cideb, Rpain, Mmd2, Pkib, Cyp2a1, Ociad2, Sdf2l1,
Psma1, Asb5, Mims2, Slc30a1, Clpp, Pon3, Cct6a, Cstf2, Tpgs2, Ca1, Acad11, St6galnac4, Cd4, Chkb, Ephb6, RGD1562890, Tardbp, Adcy10, Abracl, Chchd10, Exosc4, Irf9, Prelp, Psat1, Spin2b,
Dis3l, Mrps18c, Xdh, Vps26b, Dcxr, Selenop, Slc2a5, Lrrfip1, Tmem14c, Ces1e, Tcerg1, Veph1, Adgra3, Aldh1l1, Plin5, Ahcyl1, Spry1, Als2cl, Nt5dc1, Slc20a2, Olr59, Snx7, Plbd1, Acp5, Lrrc51,
Kgd4, Anxa7, Pdss2, H6pd, Fam13c, Adss2, Itgal, Slc17a3, Miox, Saxo6, Nectin3, Nat8, Chst3, Tekt4, Nnmt, Tysnd1, Med31, Agl, Mertk, Rogdi, Tpst2, Tmem42, Ccni, Asgr2, Slc37a4,
Jam2, Snx10, Rbfox1, Top2a, Duoxa1, Mmp23, Mrpl22, Wdr45, C8h3orf62, Mrpl14, Ankrd12, Elapor1, Acmsd, Tefm, Prxl2c, Decr2, Ankrd28, Hibch, Mrto4, Lrp11, Scarb1, Cdo1, Cetn2, Cyp4a1, Nup43,
Aqp3, Hacd1, Selp, Abhd15, Nr2c2ap, Kdr, Usp11, Tpp1, Dhrs7b, Kcnk5, Fem1c, Aldh1l2, Eif2b3, Psmg3, Nutf2, Slc16a1, Comtd1, Cluh, Suds3, Enc1, Asb13, Gpt2, Eif1ax, Mrpl49, Polb,
Cmss1, SUPT3, Col14a1, Slco1a4, Fabp3, Arhgap26, C5h1orf50, Sdr39u1, Fancl, Agpat3, Fdx2, Pde6d, Urad, Gart, Serpinf2, Gemin8, Siral2, Med6, Chic1, Nudt4, Zbtb21, Emc8, Haus6, Rdh10, Lamc1,
Dtymk, Lsm8, Mbp, Clcn6, Gm2a, Hnrnpll, Slc38a3, Pptc7, Mrpl58, Homer1, Sh3kbp1, Tek, Zc2hc1a, Mttp, Fsaf1, Cc2d2a, Cops3, Aif1, Psmd6, Rnf39, Cd48, Igfbp4, Zfp36l1, Rhof, Oxsm,
Ddx18, Trim45, Acadm, Eef2k, Hspd1, Zwint, P2ry2, Plcb1, Myrf, C13h2orf76, Mars1, Tinf2, Dtnb, Vipas39, Usf3, Slc45a3, Vps37b, Slc2a2, Pdrg1, Prkra, Rtca, Serpina7, Vwa8, Ndufa3, Mllt3,
Nubpl, Tie1, Ddhd1, Lsm12, Zfp367, Slc14a2, Timm8b, Fam151b, Gja4, Acadsb, Polg, Ltc4s, Fastkd2, Abcb8, Amacr, Elp4, Nopchap1, Marcks, Srfbp1, Serpina4, Tnfrsf1a, Magee1, Mrpl45, Ech1, Tmem127,
Svbp, Ass1, Sdc3, Cr1l, Acsl4, Mgat2, Alg8, Slc6a20b, Cbx1, Lix1l, Il6st, Aff1, Il1rn, Sncg, Bche, Rgs16, Thoc2, Bptf, Reln, Tmsb4x, Aldh3a2, Cyp2b3, Agxt, Oma1, Krt23,
Emc2, Prkcb, TPRGL, Metap1d, Cdc50b, Slc13a2, Tyro3, Ces1c, Apcs, Mcts2, Bmf, Ednrb, Rab9a, Apex1, Hsd11b2, Slc12a7, Abcb1a, Nup153, Gca, Eef1akmt1, Kcnj15, Hnrnpa1, Tk1, C18h5orf63, Tm7sf2,
Fdps, Parpbp, Mgll, Acot12, Tomm20, Cadm1, Dld, Pth1r, Cd63, Cd47, Ino80c, Thumpd3, Cenpe, Cfd, Aass, Nudt2, Popdc2, Smarca2, Cav2, Cyp4f6, Pik3cd, Aplnr, Gramd2b, Kcna1, Rfc3,
Hnrnph1, Bbs5, Aspm, Acot1, Naga, Rbpms, Ttc23, Tfam, Nob1, Dynll2, Sec61a1, Slc13a4, Nhlrc2, Hyou1, Col5a2, Gmpr2, Tnfrsf12a, Dao, Aoc1, Gata4, Unc79, Stk4, Mycbp2, Nme6, Cpox, Abhd4,
Slc41a2, Mrpl50, Rpl23a, Pex11g, Pcdh18, Smim1, Riox1, Slc6a6, C2cd2l, Ccdc17, Crot, Hao2, Rpl7, Glrx2, Oplah, Inpp1, Pold2, Rtn4, Col18a1, Cyp4a3, Tob2, Aig1, Taf11l1, Hmgcl, Rbp2,
Banf1, Slc27a5, Tacc1, Tor3a, Akr1c14, Nfat5, Orc3, Pdcl3, Ube2d1, C1qb, Ap3s2, Enpp1, Fgfr3, Arhgap23, Dhx9, Xkr8, P4ha1, Prkab1, Pak1ip1, Praf2, Pts, Nsa2, Akr7a3, Cpq, Ttpal,
Mrpl35, Slc25a23, TIC1, Dhdds, Aldh2, Aqp8, Gne, Fgfr4, Dnajc15, Mab21l3, Tmem86a, LOC102548022, Abcd3, Ppp2r1b, Tcf21, Pigo, Slc43a1, Cab39l, Aqp7, Aox1, Acat2, Rdh7, Dusp6, Zdhhc23, Rbbp8,
Itih1, Pold1, Mecr, Ripply1, Psma5, LOC100910558, Rnd2, Sh2b2, Slc4a4, Ablim3, Adh1c, RPS4L, Shisa3, Map4k2, Cyp2j4, Fgl2, Rfc2, Slc26a1, Sh3glb1, Srsf10, Acot4, Zfp36l2, Cmtm6, Magohb, Txnrd3,
Tubb4b, Ldhd, Upf3b, Stat3, Adh7, Ppil3, Bmp4, Hyal3, Anpep, Mrpl13, Mrps9, Zfp426, Cxcl12, Hikeshi, Ppp1r14a, Slc39a8, Prss32, Serpinf1, Dmgdh, Nap1l3, Psmg1, Gpd2, Swsap1, Prkci, Plau,
Pdk4, Slx9, Cd14, Crb3, Tusc2, Fam222a, Mrpl21, Dlc1, Wdr18, R3hdm2, Slc25a29, Spata24, Sort1, Lztfl1, Cyp4a8, Gngt2, Plekhb1, Tln2, Samm50, Khnyn, Mindy2, Map3k7cl, Tomm6, Rala, Vcl,
Papss2, B2m, Prrg4, Pck1, Wdfy3, Dnph1, Yars2, Itga7, C8h11orf65, LOC102554026, Usp1, Scd, Phf6, Timcc, Smn1, Ptprf, Hspa4l, Mrnip, Cpt2, Fermt2, Mlec, Cadps2, Cyb5b, Chek1, Nox4,
Aspg, Dusp22, Trdmt1, Yaf2, Aqp9, C1S1, Tomm5, Acot7, Trappc4, Xpnpep2, Slc25a11, Gpr146, Slc18a1, Ddb2, Osbpl1a, Neu2, Ddc, Chrna2, Scn10a, Hmgcs1, Poc1b, Shank2, LOC102550606, Clybl, Csdc2,
Prelid2, Cyp17a1, Cep57, Hpf1, Crybg2, Acot8, Tmem106b, Vps36, Nudt6, Siglecf, Mcrip2, Mtx2, U2af1, Rap2c, Ift80, Cdkn1c, Ethe1, Pdgfra, Snrpa1, Zfp688, Abcc2, Nudcd2, Zbtb20, Lmf1, Mlycd,
Rdh14, Polr3b, Pdgfc, Cfh, Dnm3, Mest, Rims2, Psmb1, Psmb7, Rnase4, Alcam, Sh3bgrl, Stn1, Drc3, Sgcb, Grpel1, Coq10a, Ap1s2, Parvb, Ms4a7, Aldh5a1, Zfas1, Dgat1, Commd7, Ugp2,
Actr6, Gps1, Ucp3, Itga1, Calhm2, Lin9, Kpnb1, Ndufaf7, Sh3bp4, Nt5e, Osgepl1, Vars2, Agmat, RGD1564480, LOC100912602, Slc22a25, Chpt1, Fn3k, Sult1c2a, Slc25a45, Arfrp1, Igfals, Tamm41, LOC684841, Ift25,
Cxhxorf38, Isoc2b, Btbd1, Gyg1, Csrp2, Abcg5, Acacb, Pdcd4, Flywch2, Acsm3, Psip1, Tal1, Dnttip1, Gpatch4, Prrc2a, Kcnh1, Ptgr2, Ccdc62, Dstl1, Asxl1, Gpatch11, Dag1, Perp, Zdhhc2, Cdk14,
Dpt, Plek2, Ptger2, Prodh1, Mphosph6, Rcn2, Dnajc24, Ifitm3, Decr1, Icoslg, Paqr7, Ccng2, Tpm3, Elovl6, LOC100912093, Ttc32, Fubp1, Sgsm3, Psmg2, Stab1, Acadl, Pi4k2b, Clec4f, Bgn, Tcirg1,
Cmya5, C1h16orf54, Lonp2, Commd10, Glyat, Ap4s1, Xpo1, Gprasp3, Cdkl2, Thoc6, Maf1, Neurl1, Ctla2a, Ddn, Ten1, Slc31a1, Prss23, Cebpz, Dab1, Gtf2h2, Tlcd1, Ceacam1, Psmb4, Gprasp2, Cadm4,
Eif2s1, Agmo, Naa20, Xrcc5, LOC102546784, Mtmr11, Acaa2, Appl1, Bcap29, Zswim8, Wfdc1, Mrpl51, Adora2a, Abitram, Akr1c1, Fam20b, Myo5b, Chchd5, Gnmt, Exoc3l2, Smpd4, Slc22a1, Thrsp, Timm10b, Pnpla3,
Lepr, Abhd6, LOC102548586, Stxbp6, Usp46, GM4961, Nim1k, Aldh1a1, Xkr5, Wfdc3, Sync, Slc25a38, Mpc2, Haus7, Suclg1, Smc5, Ptprj, Hid1, Vldlr, Sbk1, Sanbr, Ccdc90b, Hectd1, Aldh1b1, Zfand4,
Slc25a20, Uchl3, Dpys, Rpl4, Abtb3, Ltbp4, Ide, Aurkb, Ift46, Lactb2, Stk24, Ugt2b1, Rpl18a, Adipor2, Adra1b, Asns, Immt, Coq7, Hscb, Cidea, Cct3, Tmbim7, Zcchc7, Fads3, Psmd14,
Fundc1, Fgf21, Kif16b, Acyp2, Eppk1, St6gal1, Nol3, Zfp612, Pter, Zhx2, Rangrf, Psmd2, Fgf13, Thoc5, C2cd5, Aco2, Ssbp1, Agtr1a, Dhrs7, Myh11, Rcan1, Gpkow, Ppp2r2d, Hspb7, Zfhx3,
Zeb2, C2h4orf46, Lurap1l, Sod3, Hdip1, C16h8orf48, Cpt1b, Tsku, Ccdc13, Ptrh2, Atp13a5, Sec24d, Spg7, Fasn, Mbl1, Rars2, Prkaa1, Ift57, Nrros, Zc3h12a, RT1-S3, Fbln5, Sec61a2, Npdc1, S1pr1,
Nsd3

Gene list: 3d WY
